LJP005 HA1E 24H-HG-5-113-01-1.11
Homo sapiens, Enrichr library LINCS L1000 Chem Pert

Set type: genes differentially expressed after treatment with a drug or compound
Resource: https://clue.io/

Up-regulated or higher (32):
- ADAMDEC1 (ADAM like decysin 1)
- AGR2 (anterior gradient 2, protein disulphide isomerase family member)
- CCL19 (C-C motif chemokine ligand 19)
- CCN3 (cellular communication network factor 3)
- CHMP2B (charged multivesicular body protein 2B)
- CLU (clusterin)
- CTBP2 (C-terminal binding protein 2)
- CTTN (cortactin)
- CXCL13 (C-X-C motif chemokine ligand 13)
- DHDDS (dehydrodolichyl diphosphate synthase subunit)
- EAPP (E2F associated phosphoprotein)
- EPB41L3 (erythrocyte membrane protein band 4.1 like 3)
- FGF13 (fibroblast growth factor 13)
- H2BC12 (H2B clustered histone 12)
- H2BC5 (H2B clustered histone 5)
- HMGB3 (high mobility group box 3)
- HOXB7 (homeobox B7)
- HSD17B2 (hydroxysteroid 17-beta dehydrogenase 2)
- IGFBP6 (insulin like growth factor binding protein 6)
- IL2RG (interleukin 2 receptor subunit gamma)
- KRT19 (keratin 19)
- MAOA (monoamine oxidase A)
- PAIP1 (poly(A) binding protein interacting protein 1)
- PLA2G7 (phospholipase A2 group VII)
- SLAMF7 (SLAM family member 7)
- SLC26A3 (solute carrier family 26 member 3)
- SPTSSA (serine palmitoyltransferase small subunit A)
- SRPX (sushi repeat containing protein X-linked)
- SUB1 (SUB1 regulator of transcription)
- TOB1 (transducer of ERBB2, 1)
- TXNIP (thioredoxin interacting protein)
- VWA5A (von Willebrand factor A domain containing 5A)

Down-regulated or lower (53):
- AMIGO2 (adhesion molecule with Ig like domain 2)
- CFI (complement factor I)
- CKAP4 (cytoskeleton associated protein 4)
- CLIC3 (CLIC family member 3)
- CLIC4 (CLIC family member 4)
- CSRP1 (cysteine and glycine rich protein 1)
- DCN (decorin)
- DDX21 (DExD-box helicase 21)
- DKK1 (dickkopf Wnt signaling pathway inhibitor 1)
- DLX2 (distal-less homeobox 2)
- DNAJB1 (DnaJ heat shock protein family (Hsp40) member B1)
- DNAJB6 (DnaJ heat shock protein family (Hsp40) member B6)
- DPYSL3 (dihydropyrimidinase like 3)
- EDN1 (endothelin 1)
- ENC1 (ectodermal-neural cortex 1)
- GATM (glycine amidinotransferase)
- GDF15 (growth differentiation factor 15)
- GTPBP8 (GTP binding protein 8)
- HSPA1A (heat shock protein family A (Hsp70) member 1A)
- IFI30 (IFI30 lysosomal thiol reductase)
- IFITM1 (interferon induced transmembrane protein 1)
- IGFBP5 (insulin like growth factor binding protein 5)
- KRT6B (keratin 6B)
- LRIG1 (leucine rich repeats and immunoglobulin like domains 1)
- LRRC17 (leucine rich repeat containing 17)
- LYZ (lysozyme)
- NREP (neuronal regeneration related protein)
- PALLD (palladin, cytoskeletal associated protein)
- PDLIM5 (PDZ and LIM domain 5)
- PDZK1IP1 (PDZK1 interacting protein 1)
- PI3 (peptidase inhibitor 3)
- PLK2 (polo like kinase 2)
- PLOD2 (procollagen-lysine,2-oxoglutarate 5-dioxygenase 2)
- RAB23 (RAB23, member RAS oncogene family)
- RHCG (Rh family C glycoprotein)
- RRS1 (regulator of ribosome synthesis 1)
- S100A7 (S100 calcium binding protein A7)
- S100A8 (S100 calcium binding protein A8)
- S100A9 (S100 calcium binding protein A9)
- SCD (stearoyl-CoA desaturase)
- SEMA3C (semaphorin 3C)
- SGK1 (serum/glucocorticoid regulated kinase 1)
- SRGN (serglycin)
- STC2 (stanniocalcin 2)
- TACSTD2 (tumor associated calcium signal transducer 2)
- TFRC (transferrin receptor)
- TMSB15A (thymosin beta 15A)
- TUBB2A (tubulin beta 2A class IIa)
- TUBB6 (tubulin beta 6 class V)
- TYRP1 (tyrosinase related protein 1)
- UCHL1 (ubiquitin C-terminal hydrolase L1)
- VCL (vinculin)
- VLDLR (very low density lipoprotein receptor)
